Organism: Mus musculus
Source: Enrichr library RNAseq Automatic GEO Signatures Mouse
Set type: genes differentially expressed between conditions of a GEO RNA-seq study

Up-regulated or higher (250):
AC152063.15, Actg1, Actn4, Adam12, Adamts1, Antxr1, Anxa6, Aqp1, Arcn1, Arid5b, Arl5b, Armcx4, Atf3, Atp8b2, Azin1, B4galt1, Bach1, Bicc1, Bmpr2, Boc, Calu, Capn6, Ccn1, Cd44, Cdh11,
Cdkn1c, Chsy1, Ckap4, Clcn5, Cnmd, Cnn3, Col11a1, Col11a2, Col12a1, Col14a1, Col15a1, Col16a1, Col1a1, Col1a2, Col27a1, Col2a1, Col3a1, Col5a1, Col5a2, Col9a1, Col9a2, Col9a3, Cyp51, Cyth3, Ddx21,
Dek, Dkk3, Dlk1, Dnm1, Dnmt1, Dot1l, Eef1a1, Eef1b2, Eef2, Efhd2, Efnb2, Eif2s2, Eif4e, Emp1, Enah, Etf1, Ezr, F2r, F3, Fam107b, Fam180a, Farp1, Fat4, Fbln1, Fbn1,
Fem1b, Fermt2, Fkbp10, Fkbp9, Flnb, Flnc, Fndc1, Foxp1, Frmd6, Fscn1, Fstl1, Gnas, Golm2, Gpc6, Grb10, H2ac18, H3f3a, Has2, Hbegf, Hivep3, Hmgb2, Hmgcr, Hmgcs1, Hmgn1, Hmgn2,
Hnrnpa1, Hnrnpab, Hnrnpf, Hnrnpk, Igf2, Igf2bp2, Igf2r, Igfbp4, Igsf10, Il1r1, Ipo5, Ipo7, Islr, Itga5, Itih5, Itm2a, Jdp2, Kctd12, Kdelr2, Kdm6b, Khdrbs1, Klf6, Lama4, Lamb1, Lgals1,
Lima1, Lmna, Loxl1, Ltbp4, Maged1, Maged2, Map3k2, Map7d1, Matn2, Med13, Mef2a, Mest, Mki67, Mlec, Mmp14, Mrc2, Mtcl2, Myh10, N4bp2, Nasp, Ncam1, Nfatc2, Nid1, Nid2, Myc,
Nolc1, Notch1, Npm1, Nr4a1, Nrk, Nrp1, Nucleolin, Oaf, P3h3, P4hb, Pabpc1, Palld, Peg3, Penk, Pkdcc, Plagl1, Ccn3, Pmepa1, Postn, Ppp1r15b, Ppp2ca, Ptbp1, Ptn, Ptprs, Purb,
Pxdn, Rai14, Rbfox2, Rbm3, Rcan1, Rcn1, Rcn3, Rnd3, Robo1, Rpl18a, Rpl28, Rpl4, Rps26, Rps4x, Rps8, Rtn4, Rybp, Scd2, Sdc1, Sdc3, Sema3c, Sema6a, Septin11, Septin9, Serbp1, Serpinh1,
Sfpq, Sh3pxd2a, Sipa1l2, Ski, Slc7a5, Spag9, Spred1, Spry2, Ssc5d, Stat3, Stk40, Sulf2, Syncrip, Tagln2, Tceal9, Tet3, Tgfbi, Thbs2, Thbs3, Thsd4, Tjp2, Tnc, Tnfrsf12a, Top1, Tpm3,
Tpm4, Tpt1, Tpt1-ps3, Trib1, Trio, Tro, Ttc3, Ttyh3, Tuba1a, Tubb5, Tubb6, Txndc5, Ubb-ps, Vcan, Vegfa, Vim, Wwtr1, Ywhaz, Zc3h15, Zfp36l2, Zfp704, Zim1, Zswim4, Zyx

Down-regulated or lower (250):
Abcb1b, Abcc1, Abhd4, Ackr2, Ahnak2, Akr1b1, Ampd3, Ank, Anxa11, Anxa4, Anxa8, Apoe, Arhgef5, Asap2, Atf5, Atp1b3, Atp6v1e1, Bax, Bcl6, Brd2, Btg1, Capg, Capns1, Cat, Ccn2,
Ccng1, Cd109, Cd14, Cdo1, Cemip, Chad, Chpf2, Cilp, Cilp2, Clip1, Clu, Col10a1, Colgalt2, Comp, Cp, Cpe, Cpm, Cr1l, Crip2, Crispld1, Cryab, Crybg3, Csgalnact2, Cst3, Ctsd,
Ctsk, Cyb5a, Cyp26b1, Cytl1, D630045J12Rik, Dab2, Dcn, Ddit4l, Ddr2, Dixdc1, Dock8, Dst, Dstn, Dync1h1, Ecm1, Ecm2, Ecrg4, Lbp, Emp2, Eno1, Epas1, Ephx1, Eps8l2, Ern1, Esd,
Ezh1, F13a1, Fam20c, Flii, Flna, Fmn1, Fn1, Frmd8, Fth1, Ftl1, Ftl1-ps1, Fxyd5, G6pdx, Galnt15, Gas1, Gclc, Gclm, Glul, Gm16867, Gpx3, Grk5, Gsn, Gstp1, Gsr, H2-D1,
H2-K1, Hipk2, Hmox1, Hr, Hspa1b, Hspa4l, Hspb8, Htra4, Icam1, Ide, Igfbp6, Igfbp7, Il16, Il6st, Impact, Ino80c, Iqsec1, Itpr3, Ivns1abp, Kank1, Kcna6, Lamp1, Layn, Lgals3, Lgr6,
Lmo7, Loxl4, Lrp1, Lrrk1, Lrrk2, Ltbp3, Marveld1, Meltf, Mfge8, Mfsd1, Mgp, Mmachc, Mmp13, Mmp3, Msn, Mvp, Myo5a, Myo6, Nbr1, Ncoa3, Nfe2l1, Niban1, Niban2, Nomo1, Nqo1,
Nr1d1, Nr1d2, Nt5e, Ntn4, Nupr1, Ogt, P3h2, Pam, Parp3, Parp4, Pcolce2, Pde4dip, Pdk4, Pfkp, Pgd, Pias4, Pip5k1c, Pkm, Pkn3, Pls3, Plxdc2, Polr2a, Ppp3ca, Prelp, Prg4,
Prnp, Procr, Prxl2a, Ptgs1, Rab31, Rabgap1l, Rapgef3, Raph1, Rexo2, Rnf19b, Rora, RP23-325D10.3, Rusc2, S100a6, Sat1, Scin, Scube1, Sec14l1, Sema3e, Serpinb6a, Serpine2, Setd7, Sgk1, Spp1, Sim2,
Slc12a6, Slc1a5, Slc20a1, Slc22a4, Slc23a2, Slc25a37, Slc39a14, Slc48a1, Slc6a12, Slc6a9, Slc7a2, Slc8b1, Smoc2, Smox, Snhg11, Snx33, Sod2, Sod3, Sparc, Sqstm1, Srpx2, Stat6, Steap3, Taldo1, Tapbp,
Tecpr1, Tef, Tex2, Tgfbr3, Tgm2, Timp3, Tlr2, Tlr4, Tmem63a, Tnfaip2, Tnfrsf11b, Tns3, Trdc, Trp53inp1, Tulp1, Uaca, Uap1l1, Usp53, Wbp2, Xylt1, Zbtb20, Zbtb38, Zfand2a, Zfp101, Zfp52

Set: Gene Profiling Bmpr1B Chondrocytes GSE107592 1
Study: GSE107592
